Gene list: ZFP30
Species: Homo sapiens
Database: Harmonizome dataset CM4AI KOLF21J CRISPRi Gene Perturbation Atlas
Description: ZFP30 zinc finger protein.  (NCBI Entrez Gene Database, 22835)
Set type: gene perturbation
Association: gene-gene perturbation associations by differential expression of gene A following perturbation of gene B
Measurement: gene expression by RNA-seq

Increased expression (190):
MEIG1, TM4SF1, TMEM151A, SSTR1, UMOD, OR2AG1, LRRC52, DSG4, LYVE1, ZNF467, CYP2E1, ATP13A5, OR2A5, SIX1, HRH1, FOLR1, VTN, SPINK6, SLC16A11, ARHGAP30, OLIG1, ATOH8, ZAP70, ASGR2, PRR29,
RTP3, TIE1, PCDHGA12, BTBD16, MUC20, CIMIP2C, SIGLEC1, MYCT1, CA1, FAM221B, NOTUM, PTGER1, MS4A15, F9, DTHD1, TLE6, CFAP99, STYXL2, HAO2, OTOF, GBP3, TAS2R60, TBC1D3L, NEURL3, SAG,
CFAP65, PMIS2, PPIAP39, NOTCH2NLB, H4C14, CFAP276, MEIOSIN, SPATA46, KASH5, LORICRIN, GRAP, ZNF705A, SH3TC1, GZMM, TACSTD2, DNASE2B, C10orf62, ANXA13, CD48, DSG1, MYOC, SLC12A3, FAM228A, DYNLRB2, PARVG,
CCDC42, SAMD11, PTH, CCR9, NPFF, SMIM32, DBH, CCDC154, PSKH2, MAMLD1, GLT1D1, ADAM8, PRM1, EMX2, C6orf163, LCNL1, GRIN1, TCEA3, MR1, HBE1, CLIC3, FNDC1, TRADD, GP1BB, PCDHGA4,
RGCC, ITGAX, NLRP14, GALNTL5, DKK1, HPGDS, ERVV-2, CSF1R, DCT, AKR7A3, VAV1, SIGLEC11, GDPD3, ARL13A, EPGN, PRDM9, HOPX, MBOAT4, KRT14, RNF224, CARNS1, KIF4B, PADI6, FADS6, CSF3R,
PXT1, ABCA13, GREM1, PLGLB2, MAEL, CHRFAM7A, TTC36, KIF2B, CARD9, KRT15, PRAP1, CD86, IRX4, CETP, FOXB2, MEAF6, TRPC7, ZNF790, FBL, THSD8, CHADL, ZNF623, FOXL2, GFM1, PROZ,
INTS10, COMTD1, RETREG2, EPS8L2, RPL5, RPS19, AXIN1, KRIT1, APOE, MEI1, SLC25A30, RGP1, CAV3, PTPN4, NDUFS3, EPHA8, TIGD5, APH1B, C11orf42, ZNF674, WFDC10A, SNTN, MS4A4E, P3H4, SMN2,
EVI5L, KCNQ3, HGD, CFAP298, PTMA, PPDPF, SPTSSB, H2BC14, RPA1, ZNF19, KIF2A, TOMM6, SMPD2, MTFR1, DYNC2I2

Decreased expression (85):
BMP5, PKHD1L1, SLC5A7, SMIM22, GABRD, NANOS3, PCDHB9, LRG1, CARD6, AMER3, ZNF534, GYS2, ADM5, RGL4, F7, CACNB3, FSCN3, AIPL1, SPMIP11, IZUMO4, EFCAB12, GOLGA6L7, TSPAN19, INSL3, ZNF556,
CCNI2, PGR, DAW1, CLDN16, MRAP, TAF7L, B4GALNT1, TF, CD248, RBBP7, ZFP28, DUSP8, RAD9B, TRPV3, SLC24A4, CASTOR1, RNF7, INPP1, ATL3, MRPS18A, RAC2, EDEM3, COQ8A, ZDHHC21, DOCK6,
RANBP10, PSEN1, PITPNM2, GMDS, WDR44, GPATCH1, SIRT3, TAS2R31, TAF1, CFAP61, CES3, ANGPT4, THRAP3, NUCLEOLIN, DUS2, TFPI, GTSF1, KIF15, CLPSL1, FKBP6, OPRK1, SAPCD1, CNRIP1, ADGRD1, DNAH2,
TMEM87B, VPS26C, SAV1, ELMO1, LRIG1, ARHGAP45, CILP2, SCLY, CD59, EVI2B
